Organism: Mus musculus
Source: Enrichr library TF Perturbations Followed by Expression
Set type: genes differentially expressed after knockdown, knockout, mutation or overexpression of the named gene
Resource: http://www.ncbi.nlm.nih.gov/geo/

Up-regulated or higher (277):
Actb, Actg1, Actn1, Adamts1, Ahnak2, Akap12, Aldh1a1, Alox5ap, Anapc5, Ankrd1, Anp32b, Anxa1, Anxa2, Anxa3, Anxa5, Ap2m1, Aprt, Arf1, Arhgdia, Arhgdib, Arpc1b, Arpc3, Arpc5, Asah1, Aspn,
Ass1, Atf4, Atp5pd, Atp6ap2, Atp6v0d1, Atp6v1a, B2m, B4galt1, Basp1, Bex3, Bgn, Bicc1, Cald1, Calm2, Calr, Cbfb, Cbx3, Ccl2, Ccl7, Cd248, Cdh11, Cdk1, Cebpb, Cfl1, Ckap4,
Cks1b, Clic1, Clmp, Clta, Cmtm3, Cndp2, Cnn2, Col1a1, Col1a2, Col3a1, Col4a1, Col4a2, Col5a1, Col5a2, Col6a1, Col6a2, Col6a3, Crabp1, Crtap, Cst3, Cstb, Ctnnb1, Ctsb, Cxcl1, Cxcl12,
Cyb5a, Dcn, Ddah2, Dnpep, Dpt, Dpysl2, Dram1, Dync1li1, Dynlrb1, Eef1a1, Efemp2, Egr1, Emilin2, Enpp1, Erp29, Esd, F2r, Fabp5, Fbln2, Fcf1, Fdps, Flna, Fn1, Fndc3b, Fnip2,
Fscn1, Fstl1, Fzd2, Gas1, Gask1b, Get3, Ghr, Glmp, Grn, Gsn, Gsto1, H1f0, H2az1, H3f3b, Hmgb1, Hmgn1, Hsd17b12, Hsp90b1, Idh1, Ifitm2, Ifitm3, Il1rl1, Insig1, Irs1, Itgb5,
Kctd10, Kdelr1, Kdelr2, Krtcap2, Kxd1, Laptm4a, Lgals1, Lhfpl6, Litaf, Lmo4, Loxl1, Lpl, Manf, Marcks, Mmp14, Mmp2, Mmp3, Mn1, Morf4l1, Morf4l2, Psap, Mtch1, Myadm, Myh9, Naca, Nfix,
Nfkbia, Npc2, Npm1, Nptx1, Oat, Oaz1, P4hb, Pcdhga10, Pcna, Pcolce, Pdgfrb, Pdia3, Pdlim2, Pdpn, Peg3, Pgrmc1, Plp2, Plpp3, Pnp, Polr2k, Postn, Ppia, Prdx2, Pkd2, Ptges3,
Ptma, Ptms, Ptn, Rab9, Rack1, Ranbp1, Rbm3, Rhoa, Rhoc, Cck, Rnh1, Rpl10, Rpl13a, Rpl18a, Rpl23, Rpl36al, Rpl36a, Rpl37a, Rpl38, Rpl4, Rpl41, Rpl5, Rpl7, Rpl7a, Rplp0, Rplp1,
Rplp2, Rps12, Rps2, Rps23, Rps27a, S100a10, S100a11, S100a13, S100a4, S100a6, S1pr3, SAA3P, Saraf, Scpep1, Sec23b, Sec31a, Sec61b, Sec61g, Selenof, Selenok, Serp1, Serpinf1, Serpinh1, Sertad4, Sfr1,
Spp1, Sh3bgrl, Shisa5, Slc24a3, Slc25a1, Slc25a4, Slc39a1, Slc3a2, Snrnp27, Acat2, Sqstm1, Srp72, Srsf5, Ssr3, Stmn1, Swi5, Tagln2, Tamalin, Tax1bp3, Tbrg1, Tceal8, Tceal9, Thbs1, Thbs2, Thy1,
Timp1, Timp2, Timp3, Tkt, Tm4sf1, Tmbim6, Tmed9, Tmem176b, Tmsb10, Tmsb4x, Tnc, Tpm3, Tpm4, Tpp1, Tpt1, Tsc22d1, Tuba1a, Twist2, Txndc5, Ugt1a10, Vim, Wasf2, Ywhah, Zcchc24, Zfp36l1

Down-regulated or lower (272):
Aco2, Acta1, Acta2, Actc1, Ago2, Akirin1, Akt1, Aldoa, Anxa11, Arl5a, Arl6ip5, Asb2, Asf1a, Atp1a1, Atp1b3, Atp5f1a, Atp5f1b, Atp5f1c, Atp5f1d, Atp5f1e, Atp5mc3, Atp5mf, Atp5pb, Atp5po, Atp6v1g1,
B4galt5, Bnip3, Bsg, C1qbp, Cat, Ccng1, Cct2, Cct5, Cct6a, Cd82, Cdc34, Cdh15, Cdkn1a, Chrna1, Chrng, Ckb, Cnksr3, Cops9, Cox17, Cox5a, Cox6b1, Cox6c, Cox7a2, COX8BP, Coxfa4,
Csde1, Csnk2b, Cyc1, Dars1, Dbn1, Ddb1, Ddit4, Ddx51, Dhcr7, Dmpk, Drap1, Dynlt3, Ehd4, Eif3b, Eif3c, Eif3f, Eif4a2, Emc3, Eno3, Fam107b, Fam162a, Fam98a, Fasn, Fdft1, Flnb,
Fyn, Gal3st2, Gamt, Gapdh, Gars1, Rgs16, Cycs, Gna11, Gnas, Gpc1, Gpt2, Gpx4, H19, Hadh, Hdac11, Hes6, Hipk3, Hk2, Hmgn5, Hmox1, Hrc, Hs6st1, Hsp90ab1, Hspa8, Htr2b,
Hycc1, Idi1, Idi2, Inpp5a, Inppl1, Bri3, Jpt1, Klhl22, Klhl40, L2hgdh, Lamp1, Larp4b, Ldha, Lrpprc, Lss, Lxn, Lztr1, Lzts3, Macrod1, Maged1, Map1lc3a, Map1s, Map2k1, Map7d1, Mapkapk2,
Mdh2, Mef2a, Megf10, Memo1, Midn, Mif, Mob4, Mrfap1, Mylk4, Mylpf, Mymk, Myo18a, Myog, Ndufa1, Ndufa12, Ndufa13, Ndufa7, Ndufb11, Ndufb4, Ndufb9, Ndufs1, Ndufs2, Ndufs3, Ndufs7, Ndufv2,
Ndufv3, Nhp2, Nkiras2, Nt5dc3, Olfml2b, Pabpc1, Pam16, Pbxip1, Pcbp1, Pdcl3, Pde2a, Pebp1, Pfkl, Pfn1, Pgam1, Pgam2, Pgp, Phlpp1, Pigp, Pigq, Pkia, Pkm, Plin3, Plpp1, Plpp7,
Ppib, Ppp1r14b, Prep, Prkaca, Prkar1a, Prkar2b, Prpf19, Prpf8, Prune2, Psmb2, Psmb7, Psmc2, Psmc3, Pvalb, Pxn, Qdpr, Rab7, Ralgps2, Rap1gap2, Rhoq, Rnd2, Rnf126, Rnf217, Rpl12, Rpl13,
Rpl17, Rpl18, Rpl22l1, Rpl26, Rpl27a, Rpl28, Rpl34, Rpl36, Rpl8, Rps25, Sacs, Scarb2, Scrib, Sdhd, Selenot, Septin4, Setd3, Sh3glb1, Slc12a2, Slc29a1, Smarca4, Smarcd3, Smim5, Snx17, Soat1,
Sorcs2, Spg21, Sptan1, Srl, Srp14, Srp68, Stac3, Stip1, Stxbp1, Sun1, Susd2, Svbp, Syap1, Synpo2l, Tcp1, Tex14, Timm17a, Timm23, Tmbim1, Tmcc3, Tmem109, Tmem38b, Tnnc1, Tnnc2, Tnni1,
Tnnt2, Tnnt3, Tomm20, Tomm6, Top1mt, Tor1aip2, Tpi1, Tpm2, Trnau1ap, Tspan33, Ttc28, Tuba4a, Tubb6, Ube2d1, Unc45b, Uqcr11, Uqcrc1, Uso1, Vdac1, Wnk1, Ybx3, Zbtb18

Gene list: MYOD1 MUT MOUSE GSE6487 CREEDSID GENE 1180
Study: GSE6487
